# CPC018 MCF7 24H-promazine hydrochloride-10.0

Organism: Homo sapiens
Source: Enrichr library LINCS L1000 Chem Pert
Set type: genes differentially expressed after treatment with a drug or compound
Resource: https://clue.io/

Up-regulated or higher (61):
ABCA5, ABCA6, ADH5, AKR1B1, AMACR, AP1S1, APEH, APMAP, APOE, ARHGAP25, ARHGAP28, ATN1, BATF, BCR, BHLHE40, BNIP3, CA12, CA4, CACYBP, CBFA2T2, CCL18, CDC14B, CDC20, CEP135, CEP76,
CPOX, CROCC, CTNNAL1, CYP2W1, CYP39A1, DCAF6, DLEC1, DLGAP1, DLGAP4, DSG2, DTNB, ENPP1, EP400, GMNN, GPD2, HLTF, HUS1, IGFBP1, INF2, ING1, ITGA4, LHPP, MIA2, NAXD, NPM1,
NPR2, NR0B1, NR0B2, NRF1, PPIL2, PPP2R5D, QTGAL, RFC5, RRAGA, SH3BP5, TANC2

Down-regulated or lower (14):
ADGRG1 BABAM2 C11orf71 CALU CCDC59 CCDC81 COPS8 ISL1 MLLT11 NET1 NOX4 PLSCR4 PRCP PTMA
